Gene list: 9hr trimethadione
Species: Rattus norvegicus
Database: Enrichr library TG GATES 2020
Set type: genes differentially expressed in rat or human cells and tissues after a compound
Resource: https://toxico.nibiohn.go.jp/english/

Genes (151):
Cnot6l, Tsku, ALDR5, LOC102555400, Tusc3, Lce3d, Mest, Slco1a4, Mkks, Syne2, Herc3, Sv2b, Cryl1, Bub1, Plekha5, Eepd1, Col4a5, Phldb2, Gsta3, Gpm6a, Gfra1, Trim25, Col1a2, Egr1, Aqp11,
Hnrnpa2b1, Ngdn, Raph1, Cars1, Cdc50b, Pard3, Rell1, Dimt1, Pex11a, Aldh1a7, Prnp, Oas1a, Wdr89, Fam89a, Por, Vav2, Pkp2, Cdkn3, Sgf29, Lmnb1, Aldh1a1, Gnat1, Rnf125, Dusp1, Mpg,
Alas1, Rnf144a, Rcbtb2, Slc22a8, Dixdc1, Fat1, Chn2, P2ry2, Tnrc6a, Nqo1, Stra6l, Rbm47, Trim14, Cdt1, Gin1, Nfe2, Efna1, Adss1, Acox2, Srsf11, Ptprj, Srek1, Slc38a2, Arl6, Ccnd1,
Sdr42e1, Tcf19, Sik2, Senp2, Glrx, Tmem163, Fzd4, Mdm2, Usf3, Hycc2, Unkl, Rt1-ec2, Stard4, Zmat1, Mnd1, Angptl4, Phf12, Crip2, Adra2b, Mpeg1, Chmp4c, Myo5b, Fxr1, Dio1, Ankrd33b,
Pdp2, Zeb2, Avpr1a, Xpo1, Lss, Jund, Arpp19, Fmo1, Col1a1, Abcc2, Gjb2, Gpr146, Cited2, Gsr, Fyco1, Cers6, Crebzf, Slfn3, Epb41, Zfp367, Srsf5, Rbm39, Tmcc3, Pcp4l1, Haus6,
Tex2, Ankrd44, Epb41l5, LOC100912031, Rcor1, Fermt2, Parp1, Stbd1, Abcc3, Rev3l, Nfe2l1, Gck, Ltbp4, Ano9, Ndc1, Klhl18, Rbp7, Ugt2b1, Ifnar1, Gadd45b, Cyp3a23-3a1, Sgpl1, Hace1, Hmgn2, Csgalnact1,
Srxn1
